# HNRNPA2B1 A549 knockdown GSE76151

Organism: Homo sapiens
Source: Enrichr library RNA-Seq Disease Gene and Drug Signatures from GEO
Set type: genes differentially expressed between conditions of a GEO RNA-seq study
Resource: http://www.ncbi.nlm.nih.gov/geo/

Up-regulated or higher (497):
UQCRFS1, IDH1, TKT, DDX10, CAB39, MYO5B, RAP1GAP, FGF2, CHMP5, BPNT2, AKR1C2, LHFPL2, MVP, TM4SF18, DCTN6, ATP6V1D, TDP2, RRAGD, ITGA6, STX3, HINT1, CSDE1, CHMP3, RANBP2, UBE2S,
LPIN1, BDP1, ALDH3A1, SMIM30, SLC25A11, MTCH2, KYNU, RBCK1, NAA50, PEBP1, LPGAT1, LRBA, CALM3, BMPR2, UQCRB, VCAN, RHOT1, STARD4, ACADVL, AKR1B1, CTTN, INPP4B, ASPH, OSTM1, LYPLA1,
ATG16L1, SAT1, CAPN1, SELENOI, CCND3, LIN7C, MRPS35, GNA13, FAM20B, ADIPOR1, PRKAR1A, GCLC, SMIM26, HSPA1B, IMPA1, ATRNL1, EPS8, STEAP1, TRPA1, DHRS3, TMEM230, AKAP9, USP34, TMEM167A, RPS11,
DPY19L1, CA12, DST, EMC3, MAP1B, COX6A1, TRAK2, GPX2, PHF20L1, TXNRD1, CALM2, MALL, RLIM, COA1, RIMBP3C, TP53I3, RDH10, NR0B1, PLA2G4A, COX14, NABP1, COX7A2, TAOK1, RAB27B, TMEM106B,
SVIP, PRDX1, TRIM37, RP11-382A20, OAT, AC010970, FBXO21, MIB1, ALCAM, CPSF2, AKR1C1, OSGIN2, TMEM135, SCAMP1, PREPL, ADAM10, CAMSAP2, PGK1, TWF1, BPNT1, PSMD8, UBASH3B, ABCC2, SACK1A, CCPG1,
ATP5PB, PGAM5, CD63, SEMA3C, CFAP97, NGRN, MYL12A, FADS1, CYFIP1, CPEB4, ENTPD4, TVP23B, TRNP1, HNRNPH2, HNRNPR, AGFG1, SKIC3, MID1, TRIP12, PTCH2, CHMP2B, GNE, CDKN1A, IFT81, SINHCAF,
PFN2, ZBTB41, MTIF2, LYRM2, STAG2, APIP, ARPC3, C1QBP, CHCHD3, EXOC6, MCM3, ADAM9, UCHL1, COX7B, UBE2H, DHX40, DKK1, PSMA6, KRT20, HPGD, CYCS, RPL39, DCPH1, ALAS1, TRIB3,
MYL12B, ATP6V1H, CDC50A, CANX, EEF1A1, IDH3A, DLAT, COQ10B, DCBLD2, ITGA3, ATP6V1G1, VMA21, SLC2A1, EPRS1, CMPK1, C18orf32, COX7C, DDX23, RPL30, WWP1, FUCA2, GJA1, HNRNPF, PELO, GULP1,
BTBD1, SRPRB, STXBP5, ICMT, HEXB, NAA25, SCOC, DYNC1H1, PTGR1, NDUFS2, PKM, HKDC1, RETSAT, NUP58, POLR2B, TCP1, ZFP91, SPP1, MOB1A, FASTKD2, SPTBN1, GBE1, KATNBL1, PAQR5, RABEP1,
ESRRA, HECTD1, EPDR1, HSPE1, MBNL1, CFL2, PSMC4, TGFA, EIF3D, SPAG9, CNOT1, GOLGB1, B2M, CEACAM6, NCKAP1, CNTNAP3B, TMEM59, GLUL, PLPP2, CAPZA2, RAB11A, YIPF4, SPG11, SUB1, COX6B1,
PLCG2, ZFAND6, GSR, CD9, TMED7, TAX1BP1, MDH1, RAB10, SEL1L3, NDUFS5, ARFGEF2, CLU, VPS54, GDF15, TALDO1, TRUB2, ZMPSTE24, IARS2, ATP5F1A, TRUB1, PARD6B, SLC7A11, TRMT112, HSPA8, NBR1,
CYB5R4, SDCBP, YWHAG, PAFAH1B1, PYGB, CEBPZOS, HSPA4L, EID1, CPLX2, ATP6V1A, NQO1, FLNA, DMXL1, BECN1, APP, SLC30A9, HSBP1, ABHD2, UBE2W, ARHGEF28, TXN, HEATR5A, SELENOT, SDHB, API5,
GMFB, NARS1, MRPL49, MMP7, HIGD1A, HLA-DMB, CBR1, PLEKHB2, YIPF6, PSMD3, ABCG2, TK2, MICU1, OPA1, TBC1D7, AHNAK2, C5orf24, GOLM2, PDCD6IP, TBL1XR1, CMTR2, UBC, PFKM, MGAT5, SLCO1B3,
DDX3Y, EGLN1, CTSS, GUF1, ABTB3, RASEF, SGPP1, PERP, EDN1, VDAC2, ABCC4, SERINC5, ETFA, IDS, EIF3M, MAPK1, SERINC1, GCNT3, FGL1, UHMK1, ATP7A, EI24, TMBIM6, TRIML2, ERLEC1,
CCT7, WSB2, AKR1C3, SCRN1, CXCL8, CCT8, NDUFA9, RNF14, COQ9, PRELID3B, COX7A2L, HNRNPA3, TPT1, HSPA1A, TEX10, PRPF40A, DSTN, STEAP2, CREG1, HMGA1, PSMB5, CLTC, INTS8, MBTPS2, PPP1CB,
PLS1, ITFG1, UQCRC2, EIF4G3, CYB5B, KCNJ2, AKR1B15, LIPA, FGFBP1, KRR1, EYA4, PTPN11, HILPDA, G6PD, GLRX, TOMM20, GHITM, DPP3, SYT1, NADSYN1, CCNG1, HSPA9, NLRP2, RESF1, ITPRID2,
NAMPT, KITLG, USP25, CLDN12, SBNO1, RPL19, CPNE3, APEH, CTSL, CLDN2, PHB1, PMPCB, RRM2B, ASAH1, TOP2B, KIF5B, ERMP1, HIPK3, PFKP, HMOX1, DYNLT3, ATXN10, TMEM144, RIMKLB, GASK1B,
PTGS2, SLC25A46, NDUFA1, RPL26, SDHA, S100A6, HSD17B12, ALDH1A1, PPA1, RSL24D1, SQSTM1, ATP1B1, ATAD1, FMNL2, DHX29, PEPD, CEP20, CYSTM1, COL5A2, WASHC4, AC090094, CYRIB, IPO7, SLC12A2, SRC,
ATP5F1B, MACF1, CAST, ANXA10, ATP6V1E1, AP5M1, AHSA1, PSMC6, MORF4L2, ANXA5, FKBP4, LONP2, LDHB, PSMA4, VPS13C, RAD50, CORO1B, TMED2, DENND4C, S100A4, TNPO1, SCP2, MLLT11, SRXN1, EIF3E,
ERGIC2, CCT2, SUCNR1, BCL2L1, SRP9, AKR1A1, DUSP3, C1GALT1C1, CRYZ, ATP6V0E1, COXFA4, CDC42BPA, ARPP19, ETFB, ST8SIA4, C5, IDE, SNHG32, NRCAM, ATP5F1E, SRGN, ARHGAP5

Down-regulated or lower (498):
C3, GANAB, PPIA, EEF1G, PSMD11, RTN4, H4C11, H2BC11, NAP1L4, PTP4A2, HNRNPH1, COL4A1, PMEPA1, VAMP3, PDZD8, B4GALT1, ARHGAP11A, ANXA1, VCL, PIK3C2A, CALR, ALDH3A2, H3C12, YWHAB, FAM107B,
APLP2, ENO1, RPL32, PTBP1, PFKFB3, HUWE1, ANP32A, HMGN1, H3C13, LGR4, DENND11, RNF213, DCP2, TRAM1, MT-CO3, SQLE, MYH10, H3C15, H2AC19, MYO1E, MPRIP, CALM1, JADE1, RPL13A, NUCLEOLIN,
MYO10, TAGLN2, JAK1, H2BC5, TGFBR2, CEMIP2, EIF4A1, SMAD2, GALNT4, H2BC4, SKIL, H1-4, PAFAH1B2, CERS2, MYO1B, RPS12, EIF3C, CYP51A1, ATP2B1, HSPA5, KDELR2, CLNS1A, PDIA3, TPM2, SRSF3,
PTK2, AGR2, ATF4, PBX1, ZNF354B, ELOVL5, SETX, TNFAIP1, CENPF, MARCKS, NUCKS1, H2AC12, BIRC5, HNRNPC, TXNDC5, SLC3A2, H4C15, RAB1A, SOD2, CDS2, CDK6, SMG1, NRP1, ARL6IP1, PCNA,
KIF3B, KRT7, RPN1, FBN2, ZNF207, ABCC1, TMEM245, ATRX, TUBA4A, TPM3, RPS18, NAP1L1, SUPT5H, NDC1, H4C8, RPL35, FANCI, HNRNPA2B1, CNOT6, THRAP3, LMNA, H4C3, PRSS23, CD44, LAMA5,
RPL10, IGFBP4, PEG10, SET, SNX5, ATL3, COL7A1, IDI1, RPS2, ATP13A3, H3C14, FLNB, ACTG1, LASP1, CYBRD1, PHLPP2, TMOD3, RHOB, EIF4H, IGF1R, KIF1C, RBMX, TUBA1C, TMEM97, HNRNPA1,
RDX, MAP7, PON2, DUSP1, JPT2, AMFR, CXCL5, PTMA, PDE4D, RASSF2, GRAMD1B, ESYT2, RCN1, TOR1AIP2, TCF12, TMTC3, TMED10, DDIT4, STT3B, SRSF2, DDX17, DDX21, DEK, LCLAT1, FCGR2A,
MKI67, NOPCHAP1, TUBB4B, RPL15, SRRM2, UGDH, KIF23, ANTXR1, H4C4, IGF2BP1, CAPRIN1, MLEC, SRSF7, FLRT3, KRT8, NNMT, RPLP1, LPP, TRIO, RBM39, HMGN2, PDIA4, RPS27A, XPO1, ACLY,
CALU, LARP1, PDIA6, MTUS1, TSKU, ACTN4, H4C2, H1-3, H2AC11, XBP1, EIF4G2, CFH, KNTC1, IGSF3, LDHA, NPM1, KRT81, FGA, ITGB1, MCM4, CSNK2A1, SLC23A2, ALYREF, RPS3, COL4A2,
PSAP, H2AZ1, TUBB, BAZ1B, CDV3, SFXN1, SERPINH1, YWHAE, DDX3X, KIF11, MACROH2A1, LAMC1, RBM4, ABLIM1, PTPRK, FASN, H2BC13, RPS15A, MAT2A, SMC4, NRP2, SLC7A5, DHX9, SLC1A5, TPX2,
SSR3, RPAP2, PTP4A1, RPS27, RPL18, PDXK, PKDCC, CPD, MYH9, NUFIP2, H2BC21, PHLDB2, GABRB3, EIF4G1, RPL7A, THBS1, FN1, ATP1A1, MCM7, MT-CO2, AXL, ACACA, SOX4, HMGCR, RPS19,
CKAP5, GAPDH, FOS, PGAM1, NOP56, HNRNPK, USP9X, CNN3, SYNE2, SLC7A6, BAAT, LIMCH1, RPS24, FGG, G3BP1, CD24, FTH1, HNRNPL, ATP2A2, EIF4B, RRBP1, TGFBR1, EML4, CTSB, AP000769,
H2BC18, H2AC13, CCDC80, MYLK, BOD1L1, MAVS, DICER1, TGFBI, KPNB1, TNS3, CBX5, FKBP9, EIF2S3, GALNT10, RPSA, DNAJA1, SFPQ, CADM1, KPNA2, RPL8, FSTL1, TRIM28, HSP90B1, FRK, PPIB,
CH507-42P11, GNAS, MSH6, CDC42, PRKDC, SDC1, SAR1B, LMNB1, H2AC20, IL1R1, VMP1, NR3C1, H4C5, SFT2D2, P4HB, ARHGAP29, ID3, S100A16, ITGAV, GALNT1, SCD, DPYSL2, HDLBP, XRCC6, TGM2,
ERGIC1, NRAS, UBB, PABPC1, PHB2, ZFHX3, C5orf15, TOP2A, ACSL3, TPM4, SYPL1, ANXA8L1, STT3A, RPLP0, TCIM, PLLP, ATP8B1, CD46, ACTB, CRK, CALD1, PCDH9, MSH2, H3C2, HDGF,
RPL6, FOSL2, PPP2CA, AUP1, AHNAK, SERPINE1, TMSB4X, FAF2, VCP, MCL1, CAPZA1, TFPI2, CAPN2, ETNK1, TJP1, ANKLE2, HYOU1, CRIM1, BZW1, DHCR24, RPL4, MTHFD2, NTRK3, NME4, EEF1D,
DAPK1, SEC61A1, LBR, PLS3, ATAD2, LAMB1, H1-2, RO60, RPS16, RPS7, FAT1, ADAM17, MT-CO1, HNRNPU, YBX1, RBMS1, TUBA1B, H4C14, INSIG1, SAE1, TPI1, HACD3, RNF19A, BTF3, PLOD2,
MT-ND4, ESYT1, PA2G4, MELK, STIP1, MT-CYB, RPL13, RPL11, TM4SF1, VIM, HMGB3, MORF4L1, FSTL3, ENTPD6, DUSP4, RACK1, CD109, PDE3A, ILF2, STOM, HNRNPUL1, SRSF1, CFL1, TPR, PAPPA,
TM4SF4, BICC1, NMT1, SACS, PCYOX1, MYL6, NONO, FADS2, CAV1, CTNNB1, FKBP10, RPL7, HAPSTR1, ANXA4, RPL27A, TRA2B, PGRMC1, TPM1, HAUS6, MED13L, GTF2I, ANXA2, NRG1, KRT18, MET,
JAG1, ROCK2, DUSP16, GSTP1, HELLS, STMN1, RPS14, NEO1, DDX5, RPS17, ZBTB20, EIF5A, APMAP, TNFRSF10B, H3C10, CAVIN1, RPLP2, AP2M1, U2SURP, FGB, CPS1, CNTN1, MICA

Study: GSE76151
